Organism: Homo sapiens
Source: Harmonizome dataset Tahoe Therapeutics Tahoe 100M Perturbation Atlas
Set type: drug perturbation
Association: gene-drug perturbation associations by differential expression of gene following drug perturbation
Measurement: gene expression by RNA-seq

Increased expression (100):
TP63, PSD3, DST, VCL, CD44, DPYD, SEMA3A, CADM2, NFAT5, HLA-B, STAT1, RAD51B, IMMP2L, RIGI, SP100, RASSF8, BIRC3, NPAS2, PRELID2, PARP14, HDAC9, RUNX1, IFIT2, ZDHHC14, IFIT3,
ZC3HAV1, TSC22D1, BCAR3, IFIH1, GNGT1, CFAP299, DPH6, NCEH1, RPL37A, SERPINE1, TPRG1, IL1RAPL1, PLSCR1, WWTR1, SMURF2, SMYD3, DNAH14, EPHA4, SYNE2, HLA-E, EXOC4, DDX60L, B2M, LOC102724023, HIVEP3,
ZSWIM6, IQCJ-SCHIP1, CDK6, RPS29, EFNA5, SEMA3C, NT5E, ZBTB20, PMEPA1, RPL35A, EIF4G3, FHIT, RPL38, MBD5, INTS6, SLC25A37, EIF2AK2, IFI6, EXT1, CUX1, EHBP1, RPS10, GOLGB1, ENO1, NEK10,
CCDC190, RTTN, KPNB1, DTNB, PRKCE, ETV6, NRG1, CCDC88A, FERMT1, TRIM55, PRH1, PLCB1, HERC6, RPS3, RPL31, NALF1, HLA-A, OASL, NCOA2, DHRSX, AGAP1, ZNFX1, RNF213, PALM2AKAP2, RPL9

Decreased expression (100):
GAPDH TMSB10 VIM HSP90B1 TXNRD1 GPRC5A RAI1 MT2A HSPA5 ERO1A HSP90AB1 MT1X POTEF EEF2 TM4SF1 PTMA SCD PABPC1 GARS1 UAP1 AHNAK SLC38A2 CANX PRRC2C MACF1
DYNC1H1 APP EZR HSPA9 LOC112694756 EIF4A1 ERRFI1 ARHGAP5 DSCAM P4HB USP34 KLF6 KMT2E YEATS2 TXNIP FLNB ADAM17 ZMYND8 RTN4 AFF4 TOP2A SRGAP1 TMEM41B POM121 CSDE1
ZFP36L1 HMGA1 ANKRD11 PPP2R2A RBM25 YWHAG CENPF IGF2BP3 SEC24A HDLBP RAP2B CEP170 SYNCRIP SMG1 BRWD1 GSK3B SREK1 NUP58 ASAP1 CNOT1 FTH1 SRPK2 MAP1LC3B UBC SNX14
PDIA3 NAMPT MKI67 TMSB4X GOLGA4 PFN1 ZNF292 PCBP2 SBF2 HOOK2 IARS1 CELF1 QKI IQGAP1 GPBP1L1 ITPR3 LOXL2 RBM39 MAP4 JMJD1C RERE RLF OGA TNFRSF10D YWHAZ

Gene list: Busulfan_MIA PaCa-2
Busulfan perturbation in MIA PaCa-2 cell line (Tahoe Therapeutics)
